Organism: Homo sapiens
Source: Enrichr library LINCS L1000 Chem Pert Consensus Sigs
Set type: genes differentially expressed after treatment with a drug or compound
Resource: https://maayanlab.cloud/sigcom-lincs/#/Download

Up-regulated or higher (248):
ABCC4, ACADM, ADM, AHSA1, AIDA, ALDH5A1, AP5M1, ARMC1, ARNT2, ASPH, ATP2B2, ATP6V1D, AZIN1, BCAT1, BCL2L2, BEX4, BICC1, BTG3, C1QBP, C1RL, CA12, CA2, CALD1, CALM3, CAMK2N1,
CANX, CAST, CCN3, CCT8, CD59, CDK2, CDK4, CEACAM1, CEP57, CFTR, CHN1, CHORDC1, CIAO3, CLNS1A, CMPK1, CNN3, COL11A1, COL15A1, CP, CREBL2, CRISP3, CRKL, CRYZ, CTSS, CX3CR1,
CXCL10, CXCL11, CXCL12, CXCL9, CYCS, DAAM2, DAB2, DCPH1, DDX21, DDX3X, DDX60, DLD, DNAJA1, DNAJA2, DNAJB1, EBNA1BP2, EEF1E1, EGR3, EHF, EIF1AX, EIF3E, EMC2, EMP1, EPB41L2, EPHB2,
ERAP1, ESRP1, FGF9, FGFR3, FHOD3, G3BP1, GBE1, GBP1, GGH, GIMAP6, GJA1, GMNN, GPNMB, GPRC5B, GRB7, GREM1, HIGD1A, HOXD1, HPRT1, HSP90AA1, HSPA4, HSPA6, HSPH1, IDH3A, IDO1,
IFIT1, INSIG1, IPO13, IPO7, IVNS1ABP, KIAA0753, KIF2A, KRT14, KRT15, KRT17, KRT5, KRT6A, KTN1, LDHB, LEF1, LGR5, LOX, LOXL2, LRRC15, LUM, LYPLA1, MAD2L1, MAL, MAPK1, MBNL1,
MCM4, ME2, MECOM, MERTK, MET, MKNK1, MMP1, MMP10, MMP13, MN1, MPZL2, MRPL15, MRPL39, MSH2, MYC, NACC2, NAV2, NCK2, NDUFA5, NEDD9, NNT, NOP16, NOX1, NRIP1, NT5E,
OXCT1, OXR1, PALMD, PCCA, PCK1, PCP4, PDCD10, PDGFD, PEA15, PEG10, PFN2, PIGR, PIK3CA, PLA2G4A, POLR1C, POLR2K, POSTN, PPA1, PRAME, PRRX1, PSMG1, PTGER2, PTGER4, PTH2R, PTK2,
PTPN3, PTPRK, PUM3, PUS7, RABGGTB, RAD51AP1, RAI14, RBM15B, RCAN2, RFK, RGCC, RGS13, RIDA, RIPK4, RRP1B, RRS1, RTCA, S100A2, SCGB2A1, SCUBE2, SDC1, SEMA3C, SERP1, SERPINI1, SGK1,
SIK1, SLBP, SLC25A32, SLC25A4, SLC2A5, SLC38A4, SLC39A14, SMC1A, SMC2, SNAI2, SOX17, SPAG1, STAP2, STAT1, STXBP6, SUCLA2, SULF1, SYBU, TCEA1, TFPI2, THBS1, THY1, TIMM9, TLR4, TMEM70,
TNS3, TOP2A, TOX, TRAM1, TRIM22, TSEN2, TSPYL5, TVP23B, TYRP1, UBA2, UBE3C, UGT2B17, UQCRB, UQCRC2, USP1, USP22, VTCN1, WDR3, XPO7, YRDC, ZFAND1, ZIC1, ZNF395

Down-regulated or lower (247):
FLOT2, NAV3, PIH1D1, F2R, BUD23, ASL, CTSW, ERP29, SFRP1, HP, FXYD6, MARCO, HOXC6, TENT5A, ABCA7, CLU, PLXNB2, MAGED1, SPINT2, FBP1, ECHDC2, F2RL1, XPNPEP1, CD70, LAMA2,
SRSF6, VNN1, DENND1C, TIPARP, CHMP2A, NFKBIA, RETREG3, CDC42, FKBP10, EDF1, CTSD, KLF6, EEF1D, DUSP22, RABAC1, ZNF652, MAOA, SLC7A11, COL9A3, ETS1, HBB, PBX1, ATG4B, MCUB, TFF1,
PMP22, TSPAN5, RPS6KA2, TBL2, TMEM131L, SVIL, CDC25B, PDZK1IP1, NTS, KRT18, REEP1, FKBP1B, ALOX15B, NOTCH2NLA, ATRAID, RAMP1, PRKCB, ATP9A, PROCR, HOMER1, ETFB, GSTA4, ATP5MC2, BSCL2, CHST12,
AKAP12, CXCL8, RBP1, CYBA, RGS2, CST3, KAZN, FUS, PDIA3, PAN2, HSD11B1, FOXO3, LGALS1, JPT1, PLAU, VAT1, BLVRB, KDM5D, NUP85, UBR4, IMPA2, EEF1A2, IRS2, ANXA6, DES,
MT1H, RPL13, POLR2L, CD99, FABP7, CNR1, TBL1X, FN1, RUFY3, ZMYND8, TTN, EFNA1, DDIT4, GSTP1, HSPB8, CDK6, SOBP, MT1E, TWF2, PLIN3, CLEC11A, RPL36, BRD2, ACTC1, ALCAM,
FRZB, PEG3, SETD1B, TARP, GUSB, GM2A, TALDO1, DNAJC12, GSTM3, LTBP3, ATP5MG, QSOX1, NCAM1, PDLIM3, NR2F2, SSR4, RAD9A, SOX11, PGC, RHOF, FKBP2, PLAC8, HMG20B, S100A11, POR,
SERTAD2, TM4SF4, FLNA, SIK3, SORD, CD151, FABP5, NKG7, HNRNPA0, MGP, CHI3L1, TYMP, PPP1CA, SIDT2, PLK2, KMT2A, CHRDL1, UBE2S, NHERF1, ZBTB16, BAZ2B, CTSE, TGFA, TFF2, ANXA10,
IGFBP2, SCAND1, LAMP1, CHIC2, MRPL23, STX1A, EIF1AY, TESC, EMP3, CXCL5, MAP2K2, IRX5, TGM2, SQSTM1, KCNJ16, SYT1, DNMBP, G6PD, TIMP1, NNAT, ACAP1, CXCR4, PHACTR4, TUBB2A, HMOX1,
GALC, ELANE, CPVL, FIS1, MYL6B, RRBP1, S100P, CLIC1, NOTCH2, COBL, REX1BD, TFPI, ACSL1, VASH1, CD79A, SRPX, GAL, RNFT2, HBD, ELOB, NOSIP, CITED1, EVL, GOLGA8H, CDKN1C,
CAPG, VPS28, TFDP2, SERF2, AHNAK, POLD4, CREB3L2, SOWAHC, GMPPA, CTSG, TENT5C, MUC5AC, USP13, TSC22D1, LRCH4, CFD, DUSP4, NLGN4X, SEC24C, NES, TCF4, DHRS2

Set: BG-STK33-03
